# CPC007 PC3 6H-BRD-K84203638-10.0

Organism: Homo sapiens
Source: Enrichr library LINCS L1000 Chem Pert
Set type: genes differentially expressed after treatment with a drug or compound
Resource: https://clue.io/

Up-regulated or higher (121):
MLNR, LOX, CD44, CCDC59, EN1, MTCL2, PRCP, NPR2, CA12, NR0B1, ITGA2B, CLIC4, ZNF443, CBLB, CNOT8, GNG12, SLC1A4, EDEM3, C6orf62, FKBP1A, ZNF329, BAZ2A, KRIT1, ARHGAP33, NR4A3,
RAB11A, DICER1, PNLIPRP2, AGER, GNRHR, C2orf68, CCDC91, ATP1B2, HAVCR1, IFI44L, DNAH6, HMBS, CAMK2B, DR1, RETREG2, JUN, MPIG6B, KRT34, ENPP1, ITGB4, FBXL12, UBE2C, ZNF148, ATP2B2, IL1R1,
AHCYL2, KCNMA1, CTRB2, CMPK1, LAMA2, NR0B2, IDH3A, AK2, KARS1, CAPN10, PPP2R5D, NRCAM, LHCGR, TAF4, ATN1, P4HA2, PAIP1, TMPRSS3, MLN, ITGA6, MRPL24, TMEM97, P2RY14, CHML, LMF2,
NR2E3, ETV2, CCNC, BABAM2, CARMIL1, PNP, CCND3, FAM234B, HLA-DRA, APMAP, MAP3K3, ATP5MG, ACO2, CMTM6, ASB4, LOC644450, ST6GAL1, VWA7, ITGA5, AKR1C3, RBCK1, PTPRC, INF2, NPR3, TM4SF1,
ITGA10, CDK17, NFIB, RTN3, GTF2E2, CACNA1I, MIS18A, TMEM230, HSPH1, CDC14B, KRT31, C11orf58, IDH3B, CYP2E1, APOE, MELK, DTNA, OSM, DRD1, CD24, HEATR1

Down-regulated or lower (139):
CYP4A11 RUVBL1 CENPM TRIB3 ATP6V1D CYP3A7 ADSL ALG5 FUT6 FKBP1A SMIM2 RXYLT1 GDPD5 BMP7 GAD1 LYRM1 IL4R APOBEC3G CDK5RAP3 ELAVL1 DCTN4 FGF6 EEF1E1 GAP43 HDGFL3
CTDNEP1 CREB1 CREBZF NR1I2 CROCCP3 VPS28 AHSP PSMA7 SH3BP5 CADPS G0S2 ALMS1 GSK3A HCN4 CD33 FGFR2 DLG5 HNRNPH2 CHIC2 COG4 BABAM2 PPP1R16B NUP93 H3C11 SNX13
ATXN7L1 ARHGAP32 DR1 CHD9 CYBA DDX23 CXCL1 ACSL4 CCNT2 RITA1 BHMT CGGBP1 FAM13A CXCR3 C12orf43 CEP164 PPP1R17 EML3 OARD1 DIAPH1 CSNK1A1 GPATCH1 RBM6 PRR15L HFE
MAMLD1 GRIK5 JMJD6 FGF5 FHL1 TSR3 CHRNA5 CA12 CASP3 HROB ADGRG2 GRIN1 ASMT HSF1 GYG2 YWHAQ TCF3 OSGIN1 RFC5 IGLV6-57 DCUN1D4 DNM1 CDHR1 HIVEP2 TCERG1
FUT7 DMAC2L DAXX APOBR KIF2C CHRNG CROCC ASIC2 ERAP1 CNTNAP2 DGKG FOXF1 SPR NTRK2 PRG4 UTP25 DBI EGR4 NUP62 GPD2 CDC37 ESRRG NUSAP1 EGFR CD200
HPRT1 DUSP1 RHOV DIAPH3 HTATSF1 EHD1 BHLHE40 ACTL7A AP3S2 VAPB OXCT1 PSME2 CDK6 TERF2IP
